BRD-A10977446_CARVEDILOL_PC3_6.0_h_10.0_um
Homo sapiens, Harmonizome dataset LINCS L1000 CMAP Signatures of Differentially Expressed Genes for Small Molecules

Set type: small molecule perturbation
Association: gene-small molecule associations by differential expression of gene following small molecule perturbation
Measurement: gene expression by L1000 assay

Increased expression (8):
EFEMP1, FEZ1, HPGD, IKZF1, LTF, PPIC, SERPINB2, WAC

Decreased expression (16):
1060P11.3, APBB2, ARPC1B, CAST, CCN1, CPE, HSPA1A, LRRFIP1, MSLN, PLK1, PODXL, SERPINA1, SMS, SPINT2, THBS1, VCAN
